Organism: Homo sapiens
Source: Harmonizome dataset CMAP Signatures of Differentially Expressed Genes for Small Molecules
Set type: small molecule perturbation
Association: gene-small molecule associations by differential expression of gene following small molecule perturbation
Measurement: gene expression by microarray

Increased expression (98):
- REST (RE1 silencing transcription factor)
- AKAP13 (A-kinase anchoring protein 13)
- PSG9 (pregnancy specific beta-1-glycoprotein 9)
- RAB3IL1 (RAB3A interacting protein like 1)
- INKA2 (inka box actin regulator 2)
- DAPK2 (death associated protein kinase 2)
- CORO7 (coronin 7)
- CYP39A1 (cytochrome P450 family 39 subfamily A member 1)
- SH3BP2 (SH3 domain binding protein 2)
- SLC7A8 (solute carrier family 7 member 8)
- SEMA6A (semaphorin 6A)
- ABO (ABO, alpha 1-3-N-acetylgalactosaminyltransferase and alpha 1-3-galactosyltransferase)
- PSMB1 (proteasome 20S subunit beta 1)
- NDUFB7 (NADH:ubiquinone oxidoreductase subunit B7)
- H3C2 (H3 clustered histone 2)
- SNAPC3 (small nuclear RNA activating complex polypeptide 3)
- CSGALNACT1 (chondroitin sulfate N-acetylgalactosaminyltransferase 1)
- ID2 (inhibitor of DNA binding 2)
- ST3GAL6 (ST3 beta-galactoside alpha-2,3-sialyltransferase 6)
- RUNX1 (RUNX family transcription factor 1)
- BHLHE41 (basic helix-loop-helix family member e41)
- MYT1L (myelin transcription factor 1 like)
- CHRNA3 (cholinergic receptor nicotinic alpha 3 subunit)
- KHDRBS2 (KH RNA binding domain containing, signal transduction associated 2)
- MIR622 (microRNA 622)
- PRO2964
- ADAM8 (ADAM metallopeptidase domain 8)
- QPCT (glutaminyl-peptide cyclotransferase)
- TMPRSS4 (transmembrane serine protease 4)
- PDE3B (phosphodiesterase 3B)
- COMP (cartilage oligomeric matrix protein)
- LAMP1 (lysosome associated membrane protein 1)
- GNE (glucosamine (UDP-N-acetyl)-2-epimerase/N-acetylmannosamine kinase)
- KCTD7 (potassium channel tetramerization domain containing 7)
- IRF6 (interferon regulatory factor 6)
- GLIPR1 (GLI pathogenesis related 1)
- AAGAB (alpha and gamma adaptin binding protein)
- FLJ11292
- PCDHB17P (protocadherin beta 17 pseudogene)
- LHX1 (LIM homeobox 1)
- KRT20 (keratin 20)
- MAPRE3 (microtubule associated protein RP/EB family member 3)
- SPO11 (SPO11 initiator of meiotic double strand breaks)
- PTGER3 (prostaglandin E receptor 3)
- VAV2 (vav guanine nucleotide exchange factor 2)
- GRM8 (glutamate metabotropic receptor 8)
- ASPH (aspartate beta-hydroxylase)
- CLDN17 (claudin 17)
- ADAM2 (ADAM metallopeptidase domain 2)
- HES2 (hes family bHLH transcription factor 2)
- TMEFF1 (transmembrane protein with EGF like and two follistatin like domains 1)
- GRM4 (glutamate metabotropic receptor 4)
- LCP1 (lymphocyte cytosolic protein 1)
- RAPSN (receptor associated protein of the synapse)
- IGLJ3 (immunoglobulin lambda joining 3)
- KCNMA1 (potassium calcium-activated channel subfamily M alpha 1)
- STOM (stomatin)
- ATXN3 (ataxin 3)
- ALDH6A1 (aldehyde dehydrogenase 6 family member A1)
- COL1A1 (collagen type I alpha 1 chain)
- RASSF8 (Ras association domain family member 8)
- DACH1 (dachshund family transcription factor 1)
- DNAJC28 (DnaJ heat shock protein family (Hsp40) member C28)
- NF2 (NF2, moesin-ezrin-radixin like (MERLIN) tumor suppressor)
- THPO (thrombopoietin)
- IDS (iduronate 2-sulfatase)
- PCM1 (pericentriolar material 1)
- AASS (aminoadipate-semialdehyde synthase)
- CSHL1 (chorionic somatomammotropin hormone like 1)
- LPIN1 (lipin 1)
- TRIP11 (thyroid hormone receptor interactor 11)
- CDKL1 (cyclin dependent kinase like 1)
- PRAME (PRAME nuclear receptor transcriptional regulator)
- H1-6 (H1.6 linker histone, cluster member)
- RFTN1 (raftlin, lipid raft linker 1)
- FRMPD1 (FERM and PDZ domain containing 1)
- PAX8 (paired box 8)
- PEX16 (peroxisomal biogenesis factor 16)
- GK (glycerol kinase)
- H2BC15 (H2B clustered histone 15)
- INSIG1 (insulin induced gene 1)
- CYRIB (CYFIP related Rac1 interactor B)
- PDLIM5 (PDZ and LIM domain 5)
- DSC3 (desmocollin 3)
- MTHFR (methylenetetrahydrofolate reductase)
- MAOA (monoamine oxidase A)
- LAMA4 (laminin subunit alpha 4)
- IL36RN (interleukin 36 receptor antagonist)
- SLA (Src like adaptor)
- PARP8 (poly(ADP-ribose) polymerase family member 8)
- EMSY (EMSY transcriptional repressor, BRCA2 interacting)
- KANSL3 (KAT8 regulatory NSL complex subunit 3)
- ALB (albumin)
- HIPK2 (homeodomain interacting protein kinase 2)
- CLDN1 (claudin 1)
- EPHB2 (EPH receptor B2)
- VIM (vimentin)
- SNCG (synuclein gamma)

Decreased expression (96):
ABHD17B ACOT8 ACVR2B AEN AGO3 AHCTF1 AIRIM ANKZF1 ARHGAP45 ARHGEF17 ARMC6 ASPSCR1 ATP8B2 BPHL C1orf35 C1orf56 C5 CAPG CASP3 CCNL2 CDC37 CEP131 CEP83 CHMP6 CILK1
CIRSR CLN6 CORO1A CPPED1 CRBN CYP26A1 DGCR11 DHX35 DHX8 DLST EVPL FAM53B FHIP2B FILIP1L FMO4 GATC GMEB1 GTF2I H2AC17 H2BC6 IFNAR2 IRX4 ITGA3 ITGA5 ITPRID2
KAT2A KMT5A L2HGDH LHX6 LOC730101 LYPD3 MRM1 MTA2 MTCL1 NAG18 NUBPL PACSIN3 PARD6A PGP PIP5K1C PLA2G15 PLEKHM2 PPOX PPP4R3B PRICKLE3 RAB23 RANBP17 REEP4 RPGR RPS6KA4
SLC41A3 SP1 SP140L SPHK1 SUPT3H SYNJ2BP TCTN2 THRAP3 TMA16 TMEM183A TRAF2 TRIM25 TRNAU1AP TUT1 USB1 USP5 XYLT2 ZBED1 ZBTB6 ZNF516 ZNF562

Gene list: prazosin-826
